harman-2150
Homo sapiens, Harmonizome dataset CMAP Signatures of Differentially Expressed Genes for Small Molecules

Set type: small molecule perturbation
Association: gene-small molecule associations by differential expression of gene following small molecule perturbation
Measurement: gene expression by microarray

Increased expression (98):
FBXW7, LINC00652, FLJ11292, FGF2, CYP2D6, TAPT1, DDR1, ZMAT5, HNRNPA3, BCL2L2, THSD7A, CCDC57, RUFY3, UAP1L1, CDC42EP4, TMED9, COL7A1, CSRP2, ITIH2, ALDH6A1, ADARB1, MFAP3L, TNFAIP1, AGTPBP1, MDM2,
VPS13B, STAM2, NUDT18, MFAP3, NEK9, ABCA1, APAF1, NPIPB3, NUMA1, CAMSAP1, INPP4A, EEF2KMT, L3MBTL1, CREM, ABCG1, ZER1, U2SURP, MRPS12, CPNE7, AGRN, ZFTRAF1, ZNF473, RHOB, CTRB2, LAMP1,
PDE4B, MAP4, SLC66A1, EFNB2, LILRB2, FASTKD2, BLVRA, ZNF862, VASH2, ITFG2, TSC2, THTPA, ESR1, KHDRBS1, APOL1, CEP41, FLOT1, FOXG1, SP140, FGL1, POFUT1, MLLT10, MTRR, NT5M, MFSD6,
SPAG8, ACTA2, COLQ, DST, RAB3A, FAM13A, GCFC2, ALDH1L1, TMSB4Y, TPMT, ST8SIA4, PLEKHM1, DTNA, DDR1-DT, HPS1, FAM3A, PCNX2, PDE6H, CAMK4, RAB6B, KPLCE, CDYL, PGAP3

Decreased expression (97):
- GTF2A1 (general transcription factor IIA subunit 1)
- FOSL1 (FOS like 1, AP-1 transcription factor subunit)
- ZNF480 (zinc finger protein 480)
- SLC67A1-AS (SLC67A1 antisense RNA)
- ITGB7 (integrin subunit beta 7)
- TM7SF2 (transmembrane 7 superfamily member 2)
- FRMD1 (FERM domain containing 1)
- SLC12A7 (solute carrier family 12 member 7)
- OR12D2 (olfactory receptor family 12 subfamily D member 2)
- MTMR12 (myotubularin related protein 12)
- CHST8 (carbohydrate sulfotransferase 8)
- GRIP2 (glutamate receptor interacting protein 2)
- CLCF1 (cardiotrophin like cytokine factor 1)
- ANKH (ANKH inorganic pyrophosphate transport regulator)
- RAB11FIP5 (RAB11 family interacting protein 5)
- SLC29A3 (solute carrier family 29 member 3)
- DNAJA4 (DnaJ heat shock protein family (Hsp40) member A4)
- EPHX1 (epoxide hydrolase 1)
- LZTS3 (leucine zipper tumor suppressor family member 3)
- P2RY1 (purinergic receptor P2Y1)
- FDXR (ferredoxin reductase)
- CES3 (carboxylesterase 3)
- WASF3 (WASP family member 3)
- UNC119 (unc-119 lipid binding chaperone)
- CHRNA5 (cholinergic receptor nicotinic alpha 5 subunit)
- ALDH1B1 (aldehyde dehydrogenase 1 family member B1)
- MACF1 (microtubule actin crosslinking factor 1)
- SERTAD3 (SERTA domain containing 3)
- FBRS (fibrosin)
- PAFAH1B2 (platelet activating factor acetylhydrolase 1b catalytic subunit 2)
- GIPC1 (GIPC PDZ domain containing family member 1)
- HOXA1 (homeobox A1)
- ARMC7 (armadillo repeat containing 7)
- KLK5 (kallikrein related peptidase 5)
- GNL3LP1 (G protein nucleolar 3 like pseudogene 1)
- ZNF93 (zinc finger protein 93)
- TAF15 (TATA-box binding protein associated factor 15)
- USP5 (ubiquitin specific peptidase 5)
- NDE1 (nudE neurodevelopment protein 1)
- GSTA3 (glutathione S-transferase alpha 3)
- SMPD2 (sphingomyelin phosphodiesterase 2)
- MOB3B (MOB kinase activator 3B)
- PPDPF (pancreatic progenitor cell differentiation and proliferation factor)
- TMEM212 (transmembrane protein 212)
- THEM6 (thioesterase superfamily member 6)
- HIRA (histone cell cycle regulator)
- ZNF747 (zinc finger protein 747)
- ZNF16 (zinc finger protein 16)
- PER3 (period circadian regulator 3)
- KRT8P12 (keratin 8 pseudogene 12)
- TNNT1 (troponin T1, slow skeletal type)
- DNMBP (dynamin binding protein)
- CD3D (CD3 delta subunit of T-cell receptor complex)
- SGTA (small glutamine rich tetratricopeptide repeat co-chaperone alpha)
- GAA (alpha glucosidase)
- TWSG1 (twisted gastrulation BMP signaling modulator 1)
- LY6G6C (lymphocyte antigen 6 family member G6C)
- SHARPIN (SHANK associated RH domain interactor)
- URM1 (ubiquitin related modifier 1)
- SIGIRR (single Ig and TIR domain containing)
- ZNF574 (zinc finger protein 574)
- CATSPERZ (catsper channel auxiliary subunit zeta)
- CAPN5 (calpain 5)
- LIME1 (Lck interacting transmembrane adaptor 1)
- GABRA4 (gamma-aminobutyric acid type A receptor subunit alpha4)
- PRR7 (proline rich 7, synaptic)
- SOX12 (SRY-box transcription factor 12)
- PRSS12 (serine protease 12)
- ITGA10 (integrin subunit alpha 10)
- SNAI1 (snail family transcriptional repressor 1)
- ERMAP (erythroblast membrane associated protein (Scianna blood group))
- PARG (poly(ADP-ribose) glycohydrolase)
- MICOS10P1 (MICOS10 pseudogene 1)
- H2AC8 (H2A clustered histone 8)
- OR7E47P (olfactory receptor family 7 subfamily E member 47 pseudogene)
- IFIT3 (interferon induced protein with tetratricopeptide repeats 3)
- GSTCD (glutathione S-transferase C-terminal domain containing)
- MYOZ3 (myozenin 3)
- FCGRT (Fc gamma receptor and transporter)
- NPM3 (nucleophosmin/nucleoplasmin 3)
- RRAS (RAS related)
- GSTT1 (glutathione S-transferase theta 1)
- CIDEC (cell death inducing DFFA like effector c)
- DGKG (diacylglycerol kinase gamma)
- HYAL2 (hyaluronidase 2)
- SGCE (sarcoglycan epsilon)
- NHEJ1 (non-homologous end joining factor 1)
- RCN1 (reticulocalbin 1)
- GABRR2 (gamma-aminobutyric acid type A receptor subunit rho2)
- ASGR2 (asialoglycoprotein receptor 2)
- LHFPL6 (LHFPL tetraspan subfamily member 6)
- TFPT (TCF3 fusion partner)
- RAB17 (RAB17, member RAS oncogene family)
- CFP (complement factor properdin)
- H2AC14 (H2A clustered histone 14)
- USP27X (ubiquitin specific peptidase 27 X-linked)
- TIMM9 (translocase of inner mitochondrial membrane 9)
